Rifampicin
Homo sapiens, Enrichr library LINCS L1000 Chem Pert Consensus Sigs

Set type: genes differentially expressed after treatment with a drug or compound
Resource: https://maayanlab.cloud/sigcom-lincs/#/Download

Up-regulated or higher (247):
PLS1, DES, RBBP8, MRPL15, BANK1, QPCT, ATP8B4, GINS1, NPTN, MUC4, TPK1, WASHC4, NPY1R, CST7, CSRP2, EHD3, SELENBP1, BCL2L1, PITX1, NDC80, SIAH2, MAGEA3, TMEM135, GRWD1, CD9,
CCL5, CASP10, HBD, CYTIP, AGR2, COPS5, ATP6V1D, MME, PYROXD1, REL, TBXA2R, PTTG1, ERAP2, WFDC1, HPGD, METAP1, PCP4, CHGB, UCP2, CDC20, TGIF1, RHOB, GZMK, SPINT2, HBB,
FEN1, ID1, PCNA, LPCAT4, ACTC1, RAD51, LYZ, MSMB, ACAT2, MYBL1, GZMB, EFHD2, TFF3, PRUNE2, GNLY, TM9SF3, SLC2A1, DENND1B, KIF5C, HSPB8, TK1, PCLAF, CEACAM6, JPT1, TERF1,
TCEA1, ISG20, CCNE2, TRH, GYG1, NEFH, HOPX, SLC17A7, IRF1, MAGEA12, G3BP1, XK, MSLN, ADCY9, SEZ6L2, KRT18, CKS1B, RRM2, PWP1, DLK1, NELL2, INSIG1, KCNK3, GZMA, PPIP5K2,
BACH2, MXRA7, SPCS3, POU2AF1, PTEN, HSPB7, SEMA4C, ADIRF, RFC3, PLCB1, CYP4B1, SOCS1, SYT1, PPP1R12A, EFR3A, PDGFC, GALC, GCA, MELK, VOPP1, LBH, SCNN1A, ENPP2, DUSP5, TNNC1,
EPCAM, CENPE, IRF2, SMAD7, PIP5K1B, KRT13, REXO2, JCHAIN, NRIP1, LY75, HMG20B, SMAP1, GPD1L, PIM2, ACTA1, MS4A3, TFF1, NR2F6, CIAO3, DLD, NCOA2, DNAJB6, NHERF1, GRIA2, KRT19,
ALAS2, SLC4A1, AGA, TOP2A, ANGPT1, SPINK1, SERTAD3, SMC2, MYL4, TMEM243, SLC2A3, NTS, AHSP, NR1H2, RRM1, FAR2, MAGEA6, HTATIP2, RTCA, EPN2, RRS1, ATP8A1, DEPTOR, TARP, MAGEA1,
DUOX2, PRTN3, HSPA8, CDK1, FGG, SUCLA2, DNMT3B, DUSP2, TENT5C, TNNT1, SERPINI1, ARG2, TACSTD2, TCIM, CRNKL1, FXYD3, ACAA2, SNAP25, BASP1, GINS2, SORL1, GNPTAB, NKG7, KCNJ16, STAR,
OLFM4, C2CD5, ARFGEF1, ARID4B, EPB42, BTG2, VAV3, UGP2, AQP3, SIRT3, NLRP2, VAMP1, CD8A, CEBPA, TNFAIP8, FANCL, STAT4, CENPU, POLR2I, BLNK, IL1B, ESR1, PPBP, SPRR3, CCNG2,
PLIN2, NUP85, APOE, RABEP2, ITK, GREB1, PARM1, RBM38, ECI1, TCN1, CHMP4A, SLCO4C1, PPP3CA, HMGB2, PSMD12, CEACAM5, CMAS, GJA1, TMPRSS4, S100P, KLRF1, MEAK7

Down-regulated or lower (246):
LRRC32, PRR7, MGAT4B, MFAP5, TGFBR2, CAV1, CILP, PILRB, SYBU, AK4, SERPINA3, FBN1, ACKR3, NBPF10, THBS4, KCTD12, GUCY1A1, MTUS1, IQGAP2, ASPN, MAFB, GNA15, RDX, TKTL1, OSMR,
COL18A1, SPRY1, CAB39, F2R, AP1S2, TWIST1, TBC1D8, UBE2E3, MMP7, RPS5, EREG, INHBB, CD14, CREB1, COL3A1, SRPX, EVL, DBN1, ZFHX4, VPS13D, EPHB2, MECOM, EPHX1, CALD1, FLG,
ATP6V0E2, FAM107A, IFI44, CSRP1, PROM1, DLGAP4, NRP1, LMO2, MT1M, S100A2, PSAT1, F2RL1, ETS2, ITM2A, CNN3, RIN2, CST6, AHR, THBS2, GFPT2, GJB1, CDH5, PPL, PFKL, LTBP3,
AQP9, MCTP1, LGALS2, GAS7, CPE, CD93, DFFB, DVL3, RHOC, ALDOA, DCN, NPIPA1, LOX, ACOT9, SPTAN1, BCAR3, AQP1, ITPRID2, SLC12A8, QDPR, LHFPL2, CD99, CST3, OAS3, NEDD9,
KLK6, PDP1, CALML5, ISG15, BAG6, EMP1, SLC1A1, ERG, KHDRBS3, EXPH5, VTCN1, ZNF423, CASP2, CTSH, VAT1, MTA1, SSBP2, ASRGL1, DAPK1, S100A10, SLC26A2, ARHGAP29, SGCE, RBP4, SLC3A2,
XAF1, DDIT4, THBD, IARS2, JAM2, KLK7, COLEC12, BCAT1, SRC, NUTF2, EPAS1, SCGB2A2, NCKAP1, GAA, CYBB, CLTB, CD34, RPS4Y1, CBX6, FNBP1, F3, ACTN1, KRT10, PLPPR4, PRELP,
PSMD2, GAS1, KLK5, OXA1L, PALMD, STK10, FAP, SLC7A11, LAMP2, MYO1B, SHTN1, KLK8, KIF1B, IGF2BP3, SH3BP4, VWF, MFAP2, ANXA5, ABHD6, PLOD1, SAT1, CSDE1, DSC1, CHRNA3, RGS5,
LAMA4, MT1E, AREG, TIMP3, EIF5A, ITPKB, KRT23, SCG2, SPARCL1, TPP1, RHOBTB3, DCBLD2, ITGB2, COL5A1, IFI44L, EHD4, SRM, KRT81, CTSZ, KLF6, SLIT2, MX1, ANXA3, THBS1, RNASE1,
CCNL2, HDLBP, SELL, C1QTNF3, KLF9, TSPAN4, MED1, IFRD2, EMP3, ZIC1, RBP1, KLF4, ALDH1A3, SOX9, SPATS2L, NSMF, ATP1A1, DNAJB1, EGR1, IFI6, ACKR1, RHOD, EFEMP1, CLEC2B, ADGRF5,
KANK1, PDGFD, NPY, TLR4, CDK5R1, DAD1, PLXDC1, GORASP2, FLRT2, VCAN, SNAI2, CDK6, RNF167, SRSF6, POSTN, WSB1, FKBP5, CDK5RAP3, FOXC1, DHRS3, RAB5C
